Organism: Homo sapiens
Source: Enrichr library LINCS L1000 Chem Pert
Set type: genes differentially expressed after treatment with a drug or compound
Resource: https://clue.io/

Up-regulated or higher (42):
- ABI2 (abl interactor 2)
- ADH5 (alcohol dehydrogenase 5 (class III), chi polypeptide)
- AKT1 (AKT serine/threonine kinase 1)
- ALDOB (aldolase, fructose-bisphosphate B)
- ASXL2 (ASXL transcriptional regulator 2)
- AZGP1P1 (AZGP1 pseudogene 1)
- BBS4 (Bardet-Biedl syndrome 4)
- BNC2 (basonuclin zinc finger protein 2)
- C11ORF48
- CALU (calumenin)
- CAPZA2 (capping actin protein of muscle Z-line subunit alpha 2)
- CDC40 (cell division cycle 40)
- CDH3 (cadherin 3)
- CDHR1 (cadherin related family member 1)
- CDKN2D (cyclin dependent kinase inhibitor 2D)
- CLN3 (CLN3 lysosomal/endosomal transmembrane protein, battenin)
- CRBN (cereblon)
- CYP2W1 (cytochrome P450 family 2 subfamily W member 1)
- DNAI2 (dynein axonemal intermediate chain 2)
- EP300 (EP300 lysine acetyltransferase)
- FGA (fibrinogen alpha chain)
- GALR2 (galanin receptor 2)
- HEBP1 (heme binding protein 1)
- HLF (HLF transcription factor, PAR bZIP family member)
- HLTF (helicase like transcription factor)
- HOMER2 (homer scaffold protein 2)
- IDUA (alpha-L-iduronidase)
- ILK (integrin linked kinase)
- ITGA2B (integrin subunit alpha 2b)
- LINC00115 (long independently transcribed non-coding RNA 115)
- MAIP1 (matrix AAA peptidase interacting protein 1)
- NOX4 (NADPH oxidase 4)
- NR0B2 (nuclear receptor subfamily 0 group B member 2)
- PTK2B (protein tyrosine kinase 2 beta)
- RAD50 (RAD50 double strand break repair protein)
- RBMX (RNA binding motif protein X-linked)
- SMC1A (structural maintenance of chromosomes 1A)
- SYNGR3 (synaptogyrin 3)
- TAF1A (TATA-box binding protein associated factor, RNA polymerase I subunit A)
- UBQLN2 (ubiquilin 2)
- UBR7 (ubiquitin protein ligase E3 component n-recognin 7)
- UMPS (uridine monophosphate synthetase)

Down-regulated or lower (34):
- ADAMTS7 (ADAM metallopeptidase with thrombospondin type 1 motif 7)
- AHCYL2 (adenosylhomocysteinase like 2)
- AKR1C1 (aldo-keto reductase family 1 member C1)
- ANAPC5 (anaphase promoting complex subunit 5)
- APC2 (APC regulator of Wnt signaling pathway 2)
- ARL1 (ARF like GTPase 1)
- ATXN7L1 (ataxin 7 like 1)
- BBS10 (Bardet-Biedl syndrome 10)
- BHLHE40 (basic helix-loop-helix family member e40)
- BRD4 (bromodomain containing 4)
- CA4 (carbonic anhydrase 4)
- CALU (calumenin)
- CASP10 (caspase 10)
- CD164 (CD164 molecule)
- CDK10 (cyclin dependent kinase 10)
- CLPP (caseinolytic mitochondrial matrix peptidase proteolytic subunit)
- CNOT4 (CCR4-NOT transcription complex subunit 4)
- CREBBP (CREB binding lysine acetyltransferase)
- CRYBB1 (crystallin beta B1)
- DLEC1 (DLEC1 cilia and flagella associated protein)
- FXYD6 (FXYD domain containing ion transport regulator 6)
- FZD1 (frizzled class receptor 1)
- GAR1 (GAR1 ribonucleoprotein)
- GPR161 (G protein-coupled receptor 161)
- MTCL1 (microtubule crosslinking factor 1)
- NRP1 (neuropilin 1)
- NTRK2 (neurotrophic receptor tyrosine kinase 2)
- SLC35F2 (solute carrier family 35 member F2)
- SPAG7 (sperm associated antigen 7)
- SYP (synaptophysin)
- TNFRSF21 (TNF receptor superfamily member 21)
- TRAPPC6A (trafficking protein particle complex subunit 6A)
- ZSCAN18 (zinc finger and SCAN domain containing 18)
- ZSCAN2 (zinc finger and SCAN domain containing 2)

Set: CPC008 PC3 24H-ncgc00182382-01-10.0
